# Rnaseq Skeletal Muscle Mll4Set-Mko GSE137368 1

Organism: Mus musculus
Source: Enrichr library RNAseq Automatic GEO Signatures Mouse
Set type: genes differentially expressed between conditions of a GEO RNA-seq study

Up-regulated or higher (250):
5031439G07Rik 5730409E04Rik A930003A15Rik Abhd4 Abi2 Abtb3 AC182748.3 Acvr2a Adamts5 Adcy1 Adh5 Adra1a Aldh1a1 Aldh7a1 Angpt1 Ankrd1 Anxa7 Aqp4 Arhgap15 Asb12 Asb5 Asl Ass1 Atosb Atp13a5
Atp6v1d AU022252 B3gat1 Bak1 BC023105 Bex1 Blmh Bmp8a Bpgm Ca11 Ca2 Calm4 Calml3 Ccndbp1 Ccnyl1 Cd24a Cd27 Cd28 Cd84 Cdadc1 Cdk19 Cdkn2c Cds1 Cep126 Cep43
Ciao2a Cilp Col22a1 Col24a1 Cpe Cpeb2 Crlf2 Cst3 Ctsd Ctxn3 Cyb5d2 D430041D05Rik Ddc Dhrs4 Dlg2 Dpp3 Echdc3 Eda Eda2r Eml5 Erc2 Fam20b Fat3 Fbp2 Fbxl4
Flrt1 Frmpd1 Frzb Fuca2 Gaa Gabrg2 Gadd45a Gadl1 Galm Galnt17 Galnt5 Ganc Gatb Gbp6 Gcdh Gk Glrx Gm10032 Gm10171 Gm11581 Gm15387 Gm7332 Gm8113 Gm973 Gm9978
Gpx3 Gramd2b Gstp2 H4c9 Habp4 Hddc2 Hoxa11 Hs6st2 Hspb8 Htatip2 Igf2 Igfn1 Il1r1 Impdh1 Irx3 Itm2c Kcnc3 Kcne5 Kcnh7 Kcnj3 Mpp1 Kif3c Kl Krtcap2 L3mbtl3
Ldhd Lrrcc1 Lysmd2 Map2k6 Map3k7cl Map3k9 Map7 Mapk10 Mark1 Mb21d2 Mboat7 Mef2c Mgst1 Mlec Mllt11 Mocs2 Mr1 Ms4a4b Msrb1 Mss51 Mthfd2 Myh8 Nek6 Net1 Nhs
Npc1 Npnt Nqo1 Nudt16 Nxpe3 Odc1 Ogdhl Ola1 Ostn Pde7a Pdp1 Pebp1 Peg3 Peli3 Perp Pla2g7 Pld5 Pnpla8 Pon2 Pon3 Ppfibp1 Ppp1r14bl Prkg1 Prkra Prune2
Psmd8 Pthlh Rai14 Raph1 Rdh16 Rit1 Rom1 Rpl3 Rpl36al Rtl8b Ryr3 Sbk2 Serinc3 Serpinb1a Serpinb6a Sfxn3 Sh3bgr Shisa3 Siae Slc12a2 Slc15a5 Slc24a2 Slc2a3 Slc38a4 Slc40a1
Slc7a2 Slit1 Smox Smtnl2 Snph Sntb1 Sorbs2 Sorcs1 Sox4 Spcs3 Spns2 Sqstm1 Stab2 Sv2b Syt17 Syt3 Syt9 Tacc2 Tbc1d1 Tbx15 Tceal5 Tceal8 Tcn2 Tekt1 Tgfb2
Themis3 Tiam1 Tmbim4 Tmem232 Tmem87a Tnrc18 Tob2 Tpd52l1 Traf3 Tsc22d1 Tsen34 Tspan5 Ttc9 Ubxn1 Ush1c Uts2b Vamp1 Vwa5a Whrn Wls Zcchc2 Zdhhc24 Zfp773 Zim1 Zranb3

Down-regulated or lower (250):
Gpd1, Rorc, Vcf1, Map7d1, Alkbh5, Dmpk, Prepl, Shisa4, 2310022A10Rik, Ift122, Lamb2, Ncor2, Znrf1, Ntf5, Wfdc1, Tfeb, Slc29a1, Cdc42ep2, Ppp1r14c, Asb11, Kcnb1, Zfp467, Acacb, Rbm38, Igfals,
Rhbdl3, Fgfr1, Eml1, Triobp, Rab11fip3, Lingo3, Nt5c1a, Prob1, Mmp15, Ptprs, Dusp29, Tlcd4, Kcnc1, Fermt2, Cacna1s, Gm20683, Klhdc1, Tafa3, Klhl23, Ip6k3, Gpt, Tmc7, Fam220a, Sptb, Tlcd3b,
Vamp8, Dyrk1b, Tmem52, Rhbdl1, Atf5, Pld2, Wbp1l, Ppm1j, Kif21a, Ca14, Tnfrsf19, Nudt4, Cand2, Mif4gd, Tmem117, Vamp5, Eif4ebp2, Krt222, Hspa1l, Abca4, Scn1b, Mpnd, Hoxa4, Stat5b, Eno1,
Klhdc3, Mpp3, Dnmt3a, Pxn, Cacnb1, Igdcc4, Rere, Sh3glb1, St3gal2, Esr1, Ttbk1, Klhl30, Tnfaip2, Ntng2, Pdgfb, Plin3, 6430548M08Rik, Smad3, Pik3cd, Cnksr1, Arhgef7, Atp2b3, Egln1, Pcbp4, Rnf123,
Afap1l1, Selenow, Pak1, Crip3, Oplah, Tdrkh, Rnf114, Armcx4, Ppp1r1a, Plaat1, Adprhl1, Atxn1, Grb14, Agt, Gng5, Entrep1, Aimp2, Gstm2, Mylpf, Clu, Fgfr4, Hspb2, Fhod1, Ighm, Tspan9,
Mknk2, Nuak1, Malsu1, Camk2g, Mef2d, Cuzd1, Mtss2, Smtn, Foxo6, Pitpnm3, Itga7, Castor2, Srpk3, Crybb1, Stard10, Inpp5j, Klhl40, Ltbp3, Nav2, Sgcb, Nup210, Wnk2, Kcnq4, Plekha6, Obsl1,
Efcab6, Mapkapk3, Mta1, Plekhb1, Metrn, Art3, Coq10a, Egflam, Cish, Nin, Kmt2d, Golga7b, Ramp1, Capn3, Idh3a, Ablim2, Ppat, Adgrl1, Pitpnc1, Kremen1, Tcea3, Atp1b2, Lrrc75a, Vwa7, Tbc1d16,
Ddo, Cntfr, Jag2, Neu2, Tmem64, Tst, Sgca, Tbc1d24, Dhrs7c, Relt, Rhou, Ppp1cc, Pitpnm2, Crhr2, Kcng4, Srcin1, Slc44a2, Tecr, Gamt, P2rx5, Hhatl, Zcchc24, Sbk1, Lrrc39, Pdzd7,
Angptl2, Aurka, Phospho1, Cib2, Hspa12a, Dennd4b, St8sia5, Mapkapk2, Bckdk, Sort1, Pip4k2b, AC109138.1, Mapk12, Muc4, Gnas, Carns1, Slc37a4, Cnnm4, Smtnl1, Sav1, Fam131a, AI464131, 2900026A02Rik, Pde4a, Ifngr2,
Spsb4, Pknox2, Gnao1, Fsd1l, Enho, Thpo, Padi2, Tbc1d10c, Fads6, Wnt4, Dusp8, Itsn1, Emid1, Rpl3l, Trip10, Zfp395, Calcr, Slc47a1, Plec, Dagla, Man2a2, Golm1, Mafa, R3hdm2, Zdhhc8

Study: GSE137368
